ZNF430
Homo sapiens, CM4AI KOLF21J CRISPRi Gene Perturbation Atlas, Harmonizome

Up-regulated genes (212):
TMEM238L, ASCL5, CNIH2, SIAH3, HNF4A, ATOH8, TTI1, MORC1, VSX1, XKRX, PLA2G12B, TPPP, LOC124902436, PIK3CB, NT5E, APTX, CD6, NPPA, LMNTD2, CCL5, TNNI1, MYLK2, ACOT1, CD36, CD33,
ARHGEF10, STOML3, RSBN1L, BMP3, S100A14, CPLX4, CXCL13, SHBG, OR7D2, USP49, RANBP3L, NHLRC1, TRIM60, ABCF3, BAAT, LTBP2, CYSLTR1, PCDHB9, CLEC12A, FAM78B, ZNF365, PGLYRP4, ASCL3, PCDHGA12, C8orf48,
CCDC190, CCR6, ASPDH, ARMS2, MPL, SELE, MEIS1, TNFSF4, CRIPTO, RBM22, C9orf50, AKAIN1, EMCN, BIN2, CD68, CXCR5, SERPINA10, ARMC5, C17orf67, AHSG, GPX1, ADRA1B, ETV2, ART4, GBX1,
LRRC4, GOLGA6L7, RBM11, MRPL40, CSTL1, KCNQ2, SLPI, ZNF770, GJC2, ALDH3B1, BLOC1S6, SELP, TPSB2, CLRN2, TMC3, ABCG4, DDI1, TMEM88, MTTP, RCVRN, G6PC1, PGBD4, RASSF3, SASH3, AKR1B10,
ZNF511, TEX19, CEACAM8, SAG, H2AC1, LYZL4, EXOC1L, FETUB, KISS1, TMEM169, NUPR1, CARD18, CFHR4, PSORS1C1, TMEM121, SULT1B1, REELD1, RNF17, JAML, PABIR3, ABCG5, CXorf58, OR8D4, TEX53, GOLGA8H,
CENPE, GRAP, OTUD6A, SYN1, SQOR, FBLL1, HTR4, BLTP3B, PCDHGA7, SPAG8, C11orf87, ZNF101, UFC1, KYNU, RAD9B, ORMDL2, NOTUM, TMEM272, IER5L, HTR3C, EPHB3, CELF6, OR10K1, OXCT1, PSG4,
TMIGD1, RIPOR2, CEP295NL, PLA2G4D, IGF2, WT1, SPAG6, STOML2, PRICKLE4, TMIE, ATG13, AOC1, RTL10, GZMM, LMOD2, ZNF503, RAD51AP2, ARMH2, TPM1, TEX10, SIRPB1, CDH22, OR56A5, CAMK2A, ERFL,
HDAC11, TIGD3, SERPINI1, RGPD1, ALAS2, KLHL33, MFSD6L, SPATA31G1, SPRR2F, CHRDL2, CATSPERQ, CEP295, XKR3, ACSM5, LTF, FIBIN, SORD, TMEM132E, DOK7, FEZF1, ARHGAP15, HIF3A, XPNPEP2, GNB2, C16orf78,
CD200R1, COL24A1, PMP2, B3GNT8, ZNF729, AIPL1, SACK1A, LAMB3, CFAP74, PABPC1L2A, WNT4, EMP3
